Organism: Homo sapiens
Source: Harmonizome dataset Tahoe Therapeutics Tahoe 100M Perturbation Atlas
Set type: drug perturbation
Association: gene-drug perturbation associations by differential expression of gene following drug perturbation
Measurement: gene expression by RNA-seq

Increased expression (100):
COL6A3, TRIO, GLIS3, KYNU, HNRNPA2B1, ERBIN, EXT1, PABPC1, ABL2, FMNL2, DST, FNDC3B, ZSWIM6, CD55, IMMP2L, INTS6, TRIP12, FAT1, AKAP12, ELL2, MYH9, ATP1B3, CD44, HSP90AA1, ZNF638,
WWOX, NR3C1, LUC7L3, DLG1, FAM20C, KTN1, MAP4K4, MAML2, RRM2, EPAS1, RAD51B, CSNK1A1, ANKRD28, MYOF, MICAL2, STARD13, ASAP1, FER, INHBA, UTRN, RBMS3, MKI67, RICTOR, NAV1, SFPQ,
ANTXR1, FUS, SMC4, EIF4G3, ARID1B, PTPN14, MBNL2, RAPGEF6, SMG1, FHIT, LARS1, TBC1D5, ANKRD36, HDAC9, NFAT5, XRCC5, RAB31, MED13L, TM9SF4, NPM1, TANC2, PTK2, ICE1, SPIDR, TSC22D2,
NRXN3, ABLIM3, SIPA1L1, DCBLD2, BPTF, NALF1, HSP90AB1, HYCC1, RPL7, JAK1, GLS2, NUP153, HERC4, SPTAN1, RPS6KA3, CDKAL1, UGCG, DPYSL2, JPH2, BLTP1, ZFAND3, HNRNPD, CMIP, PCM1, RFC3

Decreased expression (100):
GAPDH, IGFBP3, TIMP3, TMSB10, VIM, HLA-B, FN1, HSPA5, SDC4, B2M, TGFBI, SERPINE2, UBC, COL1A2, CALU, MT2A, LOX, P4HA2, F3, HSP90B1, GRB10, PGK1, COL6A2, ITGA5, COL6A1,
ZMYND8, HLA-C, HLA-A, KAZN, ENO1, LRRFIP1, POTEF, TMEM158, PTTG1IP, ZNF395, TPM4, PTMA, SEC31A, NDRG1, CALR, ERC2, LOC112694756, FAM13A, LMNA, GOLGA4, S100A6, ATRX, ITGA2, TMSB4X, COL4A2,
FRMD6, PLOD1, CDH13, CCNI, S100A10, ARL6IP1, PAFAH1B1, P4HB, HOOK2, IL6, PRKRIP1, ITGB1, TMEM165, TNS3, MT1X, ITGA3, SOX5, RAB1A, GCC2, RPS27A, KANSL1, FLNB, ACBD3, PTPN12, B4GALT5,
PDIA4, LAMB1, ITPR1, MMP12, SOS2, ZC3HAV1, SLC2A3, CALD1, LGALS1, FAM3C, PPFIBP1, LDHA, COXFA4, CA12, NUCB2, USP47, VDAC1, RSAD2, ANXA5, CDK7, AGAP1, LAMC1, MAP4, PNPLA8, PLAUR

Gene list: Demeclocycline_SW 1088
Demeclocycline perturbation in SW 1088 cell line (Tahoe Therapeutics)
